# C9ORF96 knockdown 96h MCF7

Organism: Homo sapiens
Source: Enrichr library L1000 Kinase and GPCR Perturbations
Set type: genes differentially expressed after knockdown, knockout, mutation or overexpression of the named gene
Resource: https://clue.io/

Up-regulated or higher (300):
ACADM, ACAP2, ACOT11, ACTA2, ACTL8, ADAMTS13, AGGF1, AGO4, ANKMY1, AQP1, AQP7, ARR3, ASIC3, ASMT, ATPAF2, ATXN3, AVEN, AVP, AVPR1A, BAP1, BIN3-IT1, BMP4, BTRC, BZW2, C5AR2,
CA4, CAT, CBARP, CCDC134, CCDC186, CCNA1, CDC14A, CDK20, CDKL5, CEP162, CGGBP1, CHRD, CHRNE, CLN8, CNOT8, COL19A1, COX5B, CRACDL, CRAT, CRX, CSHL1, CSRNP2, CTF1, CUL9, CYP4F11,
DCAF1, DCAF4, DDR1-DT, DDX1, DDX49, DDX50, DESI2, DGKG, DHODH, DHX40, DIPK2B, DISC1, DKK4, DOC2A, E4F1, EFNA4, EFNA5, EFNB1, EPB41L4A-DT, EPN3, ERI3, ETV3, EXD3, FAM234B, FARP2,
FBXO38, FGF18, FGF21, FGF8, FLJ11292, FN3K, FOXD2, FOXP3, FRY, G6PC2, GABARAPL1, GADD45B, GAL3ST4, GGTLC1, GNAT1, GNB1L, GNL2, GOLGA4, GPR157, GRK1, GSG1, GTPBP10, GUK1, H2AC18, H2BC12,
HAS1, HAVCR1, HBB, HEBP1, HEXA-AS1, HILPDA, HMCES, HNRNPH2, HSBP1, HSPA9, HSPBP1, HTN1, HTR4, HTRA2, IBTK, IFIT2, IFNW1, IFT20, IFT88, IGLL1, IL18RAP, INHBA, INSL6, IRGC, ISCA1,
KATNB1, KCNJ14, KHDC1L, KIF25-AS1, KISS1, KLHL35, KRT33A, KTN1, KXD1, LDLR, LGALS8, LHX3, LOC257152, LOC647070, LOC92249, LPCAT4, LPL, LRP12, MAIP1, MAL, MAN2C1, MARCHF5, MBTPS1, MID2, MMP27,
MPC1, MRM3, MRPL34, MRPL57, MRTFA, MTF1, MTHFD2L, MTNR1A, MUC4, MUS81, MYEF2, MYF5, MYO15A, NAA60, NDRG4, NEUROD4, NOVA2, NPBWR2, NPY2R, NRL, NUDT7, OAZ2, ODAD2, OPRM1, OR3A1,
OR7C1, OR7E19P, ORAI2, OVOL2, PAX6, PDE3A, PDHX, PDPK1, PERP, PEX19, PFKFB3, PGK1, PGLS, PHF20, PIGK, PIM2, PIWIL2, PLA2G2E, PLPPR3, PLXND1, POU3F4, PPARD, PPP1R10, PPP1R37, PRLR,
PRPF31, PRSS12, PSORS1C1, PTTG1IP, PTX3, PYHIN1, RAB13, RALGPS2, RAPGEF3, RASGRP2, RBX1, REPS1, RGL2, RGP1, RGS1, RORC, RPL24, RPL34, RPL38, RPLP0, RPS10, RPS17, RREB1, RTL10, RUNX2,
SAA3P, SCARB1, SCIN, SDHC, SEC22B, SEMA7A, SERPINB1, SIX5, SLC1A7, SLC31A2, SLC49A3, SLCO1C1, SMAD1, SMNDC1, SP3P, SPAG11A, SPAG9, SRGAP2, SSTR1, SSUH2, SSX3, SSX7, STATH, STS, SYBU,
SYNGR4, TAB1, TACR1, TAP2, TARS2, TAT, TBC1D12, TBL2, TBL3, TBX6, TCF20, TEC, TFAP2B, TLR2, TMEM131L, TMEM186, TMOD2, TNN, TOR1B, TP53I11, TPT1, TPTE, TRMT11, TRMT2B, TRPC5,
TSC22D3, TTLL5, TUBGCP2, UBB, UBTD1, UNC13A, VAV3, VPS9D1, WASHC3, WDR46, WDR5B, WDR7, WIPI1, WRN, WRNIP1, WSCD2, YIPF2, ZBP1, ZBTB10, ZKSCAN8, ZNF302, ZNF446, ZNF467, ZNF787, ZNF821

Down-regulated or lower (300):
ABCA11P, ABCG5, ABI2, ABO, ACAT2, ACBD3, AGL, AMBN, ANKFY1, AOC2, AP4S1, AP5S1, APP, AQP2, ARF3, ARPC5, ASF1B, ASIP, ATAD5, AURKB, AVPR2, B3GALNT1, BCAN, BCL2L14, BCR,
BEGAIN, BIRC5, BRCA2, BTBD7, BTD, BUB1, C11orf58, CAMK2B, CAVIN1, CCDC30, CCDC6, CCDC82, CCND3, CD80, CDC20, CDC25C, CDC42EP2, CDK4, CDKAL1, CDT1, CENPA, CHM, CHMP4A, CLCNKB, CNGB3,
CNN2, CNOT9, CNTFR, COLEC11, COX6B1, CRCT1, CSNK1G3, CTNNAL1, CWF19L1, CYP4F2, DARS2, DBH, DCUN1D4, DEPDC5, DGKQ, DHRS7, DLEU1, DLK2, DNM1, DOCK10, DONSON, DSG2, DVL3, EBP, EEF1AKMT3,
EIF3F, ELAPOR1, ELOVL1, EMC9, EMX1, ENOPH1, EP300, ERBB3, ERCC8, EXOG, EYA3, FASLG, FBXO5, FBXW11, FKBP10, FKBP9, FMO5, FNDC8, FNTA, FOXE1, FOXL2, FTL, FUBP1, FUT6, FZD5,
FZR1, GABRG3, GALR3, GDE1, GLYR1, GOLGA2P5, GPATCH1, GRM5, GTF2H1, H3-3B, HERC4, HEXB, HLA-DRB6, HMGCS2, HNRNPC, HP1BP3, HSD17B3, HSPA13, IGFBP1, IGHG1, IGKV1D-8, IL22, ILF3, INHBC, INKA2,
INSRR, IRF4, ITK, JPH2, JRK, KHK, KIF15, KIF18B, KIF4A, KLK1, KLK12, KLKB1, KMT2D, LBR, LCAT, LIMK1, LOC100507009, LOC441601, LPIN2, LRRC47, LSM14A, LTN1, MACROH2A2, MAP2K6, MAP3K10,
MAPK8IP1, MCM3, MCM5, MCM6, MCPH1, MEAF6, MED27, MEG3, MIOS, MMP14, MORC3, MRAS, MT1M, MTMR3, MTMR4, MYH1, MYL11, MYLK3, MYO7A, NAA16, NAGPA, NASP, NAV3, NCOR1, NELL2,
NKG7, NOD2, NPHS1, NR0B2, NRDC, NTAQ1, NUDT3, NUP85, OGG1, OR1F1, OTULINL, OXT, PARP1, PARP2, PAX7, PCCB, PCDHGA3, PCDHGA9, PCMT1, PCNA, PDE1B, PDGFRB, PDPR, PER2, PEX3,
PGAP2, PHLDA1, PICK1, PIMREG, PLAGL1, PMS2P2, POGK, POGLUT1, POLR1F, POLR2I, PPL, PPP2R5D, PPP3CB, PRDM11, PRKACA, PRRG4, PTGIR, PTGS2, PTPN12, PTPN21, QRICH1, RAB14, RAB3B, RAB40C, RAB9BP1,
RANBP1, RANBP3, RARG, RESF1, RFC4, RIC8A, RIPK2, RNH1, RPAP2, RPS27, RPS6KA3, RRM1, RRP1B, RRS1, RUBCN, RYR1, SAP30BP, SAV1, SERGEF, SERPINF2, SF3A1, SHCBP1, SIAH2, SIK2, SKAP1,
SKP2, SLC67A1-AS, SLC68A1, SLC8A1, SLITRK2, SNRNP40, SORBS3, SORT1, SPACA1, SPRYD7, SRSF1, SRSF2, SRSF7, SS18L2, STARD8, STRN, SULT2B1, TBL1Y, TEDC2, TEX10, TFAP2C, THBS1, TIMELESS, TIMM9, TIPIN,
TLK2, TMEM151B, TMEM50A, TRAPPC3, TRIP6, TRO, TRPC1, TTC27, UBOX5, UPP1, USP18, UTP11, UTP20, WDHD1, WDR62, YAF2, YME1L1, YY1, ZCCHC8, ZDHHC3, ZDHHC8BP, ZIM2, ZMYM3, ZNF273, ZNF91
